Organism: Mus musculus
Source: Enrichr library Gene Perturbations from GEO
Set type: genes differentially expressed after knockdown, knockout, mutation or overexpression of the named gene
Resource: http://www.ncbi.nlm.nih.gov/geo/

Up-regulated or higher (344):
Abitram, Actb, Actr2, Adam17, Akr1a1, Aldh18a1, Alg3, Alkbh3, App, Arih1, Arpc1b, Arpc5, Asns, Asnsd1, Atp1a1, Atp1b3, Atp2a2, Atp5f1a, Atp5f1b, Atp5f1c, Atp5if1, Atp5pf, Atp6v0a1, Atp6v0b, Atp6v0c,
Atp6v1b2, Atxn10, B2m, Babam2, Bcat1, Calr, Canx, Caprin1, Casp8, Cat, Ccl3, Ccl9, Cd164, Cd180, Cd34, Cd38, Cd47, Cd53, Cdk4, Cdk6, Cfl1, Chd4, Chsy1, Ciao2a, Clec4e,
Clec5a, Cltc, Cnih4, Cox18, Cox6c, Creg1, Creld2, Crip1, Csf2rb, Cst3, Cth, Ctsa, Ctsc, Ctsd, Ctsg, Ctsl, Ctsz, Cybb, Dab2, Dad1, Dars1, Dcps, Ddx21, Ddx6, Dlk1,
Edem1, Eef2, Eftud2, Eif2s1, Eif2s3x, Eif3b, Eif4b, Eif5, Elovl6, Emb, Emc2, Emilin2, Eno1b, Entpd4, Ero1a, Etf1, Fcer1g, Fis1, Frrs1, Fth1, Fxyd5, G6pdx, Ganab, Gapt, Gars1,
Gart, Gatad2b, Gbp7, Gclm, Gla, Glmp, Glyr1, Gm10481, Gm12070, Gm12191, Gm5523, Gm6402, Gm6981, Gnb1, Gng12, Got1, Got2, Grn, Gstm1, Hadh, Heatr1, Hexa, Hif1a, Hnrnpu, Hpse,
Hsp90ab1, Hsp90b1, Hspa4, Hspa9, Dap, Id2, Ifi30, Ifitm1, Ifitm3, Ifnar2, Ifngr1, Ifngr2, Ift20, Igfbp4, Il2rg, Ints7, Irf8, Itga1, Klhl5, Krr1, Lap3, Laptm5, Lcn2, Leprotl1, Lilrb4a,
Lilrb4b, Lman1, Lrrc8b, Lsg1, Ly6e, Ly86, Lypla1, Lyz2, M6pr-ps, Macroh2a1, Malat1, Man2b1, Mapk14, Mapkapk2, Mbnl1, Mcm7, Mdh2, Mfsd1, Mif, Milr1, Mir680-2, Mir692-1, Mmachc, Mmp8, Mpo,
Mrpl35, Mrps21, Ms4a6c, Msn, Mt1, Mt2, Psap, Mtmr9, Myd88, Nars1, Ndufb4, Ndufb6, Ndufs4, Nol9, Nop16, Nptn, Nrros, Nt5dc2, Nt5e, Osbpl9, Ostc, Pa2g4, Papss2, Park7, Pdia3,
Pdia4, Pds5a, Pecam1, Penk, Phf5a, Pigt, Pitpna, Plac8, Pld4, Plek, Plp2, Plpp2, Polr1b, Polr2a, Ppp1cc, Ppp2ca, Ppp2r1a, Ppt1, Prdx1, Prep, Prkar1a, Prpf8, Cap1, Psenen, Psmb2,
Psmb4, Psmd1, Psme2, Psme3, Psmg1, Rars1, Rbm3, Rbm39, Rfc4, Rfc5, Rhoa, Rhoj, Riok2, Rn28s1, Rnft1, Rpl10, Rpl12, Rpl13a, Rpl15, Rpl3, Rpl36a, Rpl38, Rps17, Rps19, Rps2,
Rps20, Rps3, Rps4x, Rps5, Rps7, Rtn3, S100a10, Samsn1, Sdcbp, Sdf2l1, Sec23ip, Sec24c, Sec31a, Sec61a1, Selenof, Sell, Septin11, Serinc3, Serp1, Sf3b3, Sfxn1, Spp1, Sh3glb1, Skic8, Slc20a1,
Slc25a12, Slc25a5, Slc35b1, Slc38a2, Slc3a2, Slc7a11, Slc7a1, Slc7a5, Smarcc1, Snora61, Snora73a, Snora73b, Snord104, Snord3a, Snrpb2, Snrpe, Snu13, Soat1, Sord, Spcs2, Spcs3, Sppl2a, Sri, Srp68, Ssr1,
Ssr3, St8sia4, Sting1, Stt3a, Sub1, Sync, Tarm1, Thoc3, Timm23, Tlr13, Tmed2, Tmed7, Tmem223, Tmem243, Tmem50a, Tmem50b, Tmsb4x, Tnpo1, Lcp1, Tpm4, Tpp1, Tpt1, Trim30a, Tsn, Tspan31,
Tuba4a, Tubb5, Txn1, Tyrobp, Uba1, Ube2k, Uck2, Ucp2, Utp4, Vapa, Vdac2, Vim, Vrk1, Wfdc17, Ybx3, Yme1l1, Ywhab, Ywhae, Ywhaz

Down-regulated or lower (256):
1110004F10Rik 1700006J14Rik 2610005L07Rik 5730408K05Rik A630089N07Rik Adgrl4 Akip1 Akt1 Alas1 Ankrd52 Anln Arhgap45 Arhgdib Arln Atp6-ps Aup1 B4galt6 Baz2b BC018473 Bnip3l Bub1 Ca2 Ca4 Ccnb2 Ccr2
Cct6a Cd69 Cd81 Cdc27 Cdk1 Cenpv Cep350 Cers2 Cited2 Cks1b Clcc1 Clec12a Cln6 Cltb Cox20 Cstb Cul1 Cyba Dctn6 Dhfr Dtwd1 Emd Emp3 Erbin Erdr1x
Ergic1 Fbxo36 Fcho2 Fdft1 Fgd4 Gca Gm10548 Gm13570 Gm5458 Gm5617 Gmfg Gpr84 Gpx1 Gpx4 Gria3 Gsr Gyg1 H1f1 H1f2 H1f4 H1f5 H2ac10 H2ac15 H2ac18 H2ac19
H2ac21 H2ac23 H2ac25 H2ac7 H2ax H2bc14 H2bc23 H2bc3 H2bc6 H2bc7 H2bc8 H2bc9 H3c10 H3c11 H3c14 H3c4 H3f5 H4c1 H4c12 H4c14 H4c16 H4c2 H4c3 H4c6 H60a
Hint1 HIST1H2AP Hmga1b Hmgb2 Hmgn2 Hnrnpa1l2-ps2 Hp1bp3 Hpgd Hspa2 Igsf6 Insig1 Jun Kdelr1 Mpp1 Kpna2 Kxd1 Ly6c1 Lyl1 Mad2l1 Mcee Med21 Mir682 Mis18bp1 Mki67 Mm2pr
Mrgpra2a Mrpl19 Mrpl54 Ms4a3 mt-Co2 Mtfr2 Nabp2 Naca Nae1 Ndufs8 Nkg7 Npepl1 Nrg4 Nt5c3b Nxf1 Pam16 Pcbd1 Pcbp1 Pcbp2 Pcna Pdcd4 Pfn1 Pglyrp1 Pgp Plcb2
Pold2 Ppia Prdx2 Ptpmt1 Pura Rac2 Rgs18 Rmrp Rn4.5s Rnf126 Rnf14 Rnu1b6 Rnu2-10 Rny3 Rpl11 Rpl13 Rpl18a Rpl19 Rpl26 Rpl36 Rpl39 Rpl41 Rpl8 Rpl9 Rplp1
Rprl2 Rprl3 Rps18 Rps24 Rps27l Rps28 Rps29 Rps6 Rps8 Rps9 Rpsa Rs5-8s1 Rsbn1 Rsrp1 S100a11 Scand1 Scarna17 Scd2 Sem1 Sgpp1 Sh3bgrl3 Slc1a5 Slc25a39 Slc48a1 Smim14
Snora23 Snora28 Snora52 Snora7a Snord118 Snord14d Snord14e Snord32a Snord34 Snord35a Snord3b4 Snord47 Snord49a Snord49b Snord53 Snord57 Snord68 Snord73b Snord82 Snrpd1 Sod1 Srgn Srpk1 Ssbp2 Stk16
Stk26 Stk3 STRA13 Svip Syce2 Tcea1 Tcirg1 Terc Thbs1 Tle5 Tmem141 Tmem147 Tmem165 Tmem97 Tmx4 Tnfrsf14 Trappc3 Tspan32 Tug1 Ube2a Ube2i Ube2j1 Ube2s Uba52 Uqcr10
Vamp8 Vaultrc5 Vdac1 Vegfa Zcrb1 Zdhhc13

Set: Zfx KO mouse GSE36921 sample 1491
Study: GSE36921
